C15ORF48
Homo sapiens, Enrichr library LINCS L1000 CRISPR KO Consensus Sigs

Set type: genes differentially expressed after knockdown, knockout, mutation or overexpression of the named gene
Resource: https://maayanlab.cloud/sigcom-lincs/#/Download

Up-regulated or higher (244):
GPX3, PRPF8, MACROD1, SLC7A1, MN1, POLD2, NCKAP1, CTSZ, PTN, HIP1, DLK1, PRCC, GREB1, FHL1, PCP4, CAPZB, NFIC, INPP5A, MYH2, CDK2AP1, TOP2B, LMNB2, KDM5D, ENO3, FAM110B,
HK1, TRMT5, CPE, NBPF10, NXN, PRUNE2, SH3GLB2, DIDO1, AHDC1, SLC29A1, NPY, FAM149A, NUMA1, MAD1L1, IRF4, FNBP1, RPA1, TCAF1, TYK2, INTS1, TTC3, NYNRIN, CLIP3, OBSL1, FOXM1,
TBC1D16, WNT5B, DBP, ANPEP, SRRM2, GTF2IRD1, SPEN, ABCB6, PRRC2A, AKAP8L, MYO9B, LBR, DEK, KANK2, WASHC4, ACAT2, KIAA0232, YME1L1, E2F2, PPP1R1A, ADCY2, PLAAT1, FAM117A, ARG2, DACH1,
ANXA6, TNNC2, KLHL41, PLD3, CIT, MEIS1, CUL7, MLF2, RBP1, ELN, PIK3R1, TNNI2, KCTD14, PER3, ESPL1, TXNIP, PSRC1, ANP32E, CBX3, FKBP9, PEG10, FEN1, EIF3L, PAFAH1B1, GNAS,
ARID1A, RAMP1, ACTC1, CAP2, PENK, FADS2, SPRY1, ZIC1, GRK2, TUBB2B, EIF2AK1, DES, GPR88, ATXN1, MYL2, TIMELESS, ZSWIM8, ARMCX2, PKM, ARAP1, WIZ, DMPK, SNX7, ZSCAN18, SRC,
IRX5, GTSE1, DGCR2, DGCR8, SHMT2, ADD1, LTBP3, CCND2, PFKM, FKBP10, FAM168B, CDC20, IQSEC1, NNAT, RABEP1, SMARCA1, RPRD2, RACGAP1, FBXL7, EIF1AY, HSPB7, GPSM2, RTN2, RBPJ, CREB1,
TBL1X, QPRT, TXLNA, CRLF1, FGFR3, DEAF1, SELENOP, EMX2, COPS7A, SPRED2, PACSIN2, COLEC12, FLOT1, IQCE, ARRB2, SORT1, PDGFC, CCND1, LSS, HMGB1, FXYD6, THAP12, RERE, NSD2, COL9A2,
JUND, EHMT2, SGSM2, SIRT3, KLK2, CPSF1, PEG3, FOXK2, COQ8A, CBX5, SMARCA4, PRUNE1, ZBTB18, PDE4DIP, KIF1B, MDK, ACTA1, HMGB2, RAB6A, CDC42EP3, ACSL1, PLCB1, IGFBP5, ADCY1, IL17RB,
SMTN, TNNT1, ABAT, DENND4B, ABCC3, SVIL, CKM, RXRA, SLIT2, MYL1, AURKA, RNPS1, PTGIS, PTP4A3, NISCH, ACSL4, MEIS2, IGFBP1, PRKCA, RPS6KC1, NUSAP1, CBS, MPRIP, NBEAL2, DDAH1,
AURKB, EIF3B, MYO1D, NSMF, AMDHD2, ARFGAP3, ATAD2, TLN1, EHBP1L1, ATP2A2, CDC42BPA, GSTT1, PPP3CB, ENO2, POGZ, ACADVL, TACC3, BCAM, CKB

Down-regulated or lower (245):
MT2A, RARRES1, SLC30A1, NAT1, CLIC5, GOLGA8H, AQP8, CST1, SP110, HOXB7, PLS3, ANXA1, MT1G, NUDT9, TSPAN3, SGK1, SLPI, ADH1C, FNDC3B, TNFAIP6, HSPA2, C1S, IL7R, LMO2, BAMBI,
CAV1, TNFSF10, HOPX, LY96, RSAD2, CCN1, HSPA6, EGR2, GZMA, CSTA, LAMP3, CHIC2, TEX10, LXN, TSPAN8, ECM2, ZG16, ASPA, GREM1, FCGBP, NPIPB3, RAPGEF5, CD40, PSMB8, TCN1,
GPRC5A, GPM6B, PTGS2, TRIM22, HBEGF, CLEC2B, DNAJA3, SERPINB9, ABCG2, HBB, SLC4A4, SRGN, SERPINA3, F2RL1, HERC6, MT1X, EZR, ARL14, TFRC, MRPL18, ELF1, SLC26A3, CYP4B1, SLC31A2, CA2,
CXCL10, ABCA8, ALCAM, SLC17A5, ADM, RAB9A, CASP7, IFI44L, RETREG1, CXCL8, ISG20, HK2, SPRR3, EIF5A, IFIT1, GJA1, DCN, SIK1, SKAP2, DDX60, ADH1B, IKBKE, ALDH1A1, PTGER4, CTSS,
P2RX5, EIF2S3, CLCA4, TFF1, OAS1, DHRS9, LAMA4, MMP12, MALL, IFI27, KHDRBS3, CRK, AXL, GALC, EGR1, SLC1A1, CDH1, ISG15, DNAJB4, AQP1, ABLIM1, SLC26A2, S100A8, NR4A2, BTG1,
ARHGEF6, ARNT2, NRN1, HOXC6, LY75, NTRK2, DAXX, FZD6, CDKN1A, RHOH, HHEX, BIRC3, TFPI, COTL1, TYROBP, OPHN1, C3, NPY1R, DEFB1, ATF3, HPGD, TXN, MCAM, FABP5, CD52,
EDN3, HSPA1A, CEACAM5, MS4A12, STOM, BANK1, NNMT, FKBP4, EIF5, CD55, ZNF721, CXCL14, MT1H, ADIRF, ALDH5A1, PSMB9, AQP3, S100A7, GPX2, ADAMDEC1, FXYD3, CTSC, MTUS1, FYB1, CD69,
TSPAN13, SERPINB5, CEACAM6, METRN, CKS2, IFIT3, SLC39A8, PARP12, CXCL13, SCGB2A2, TCIM, MICB, CCL19, MT1E, F3, CSRP2, MYLIP, DKK1, HCCS, PRNP, SCD5, PLAC8, SLC35D1, FA2H, TACSTD2,
AKR1B10, HOXA5, PPARG, CXADR, CCN2, PMAIP1, FABP4, SERPINA1, SLIRP, CEACAM7, VAMP8, GPA33, THBD, CYB5A, HSPB8, IFI6, ITGA6, CYB5R2, MMP1, KLF6, S100A9, KRT13, TSPAN1, CRABP1, MT1F,
CXCL2, TAP1, ZNF264, ERAP2, MX2, ARHGAP15, IFIH1, IL18, MT1HL1, FN1, CAV2, IFI16, DSG3, DDT, TFF3, SERPINB4, SAT1, PDLIM1, PSMA7, CLDN8
